# SOX13

Organism: Homo sapiens
Source: Harmonizome dataset CM4AI KOLF21J CRISPRi Gene Perturbation Atlas
Set type: gene perturbation
Association: gene-gene perturbation associations by differential expression of gene A following perturbation of gene B
Measurement: gene expression by RNA-seq

SRY (sex determining region Y)-box 13. This gene encodes a member of the SOX (SRY-related HMG-box) family of transcription factors involved in the regulation of embryonic development and in the determination of cell fate. The encoded protein may act as a transcriptional regulator after forming a protein complex with other proteins. It has also been determined to be a type-1 diabetes autoantigen, also known as islet cell antibody 12. [provided by RefSeq, Jul 2008] (NCBI Entrez Gene Database, 9580)

Increased expression (227):
SLC35D3, CCNB3, PDZD9, LMO1, LRRC55, PDE7B, GFAP, ASB12, SLC30A4, ADH1C, OPRL1, ECEL1, PCDHB7, ZNF436, FAM3D, SLC22A14, P2RY2, SMOC1, ZACN, GOT1L1, AKAP14, COLEC10, GLUD2, GPR26, GPR22,
C1GALT1C1L, GNRHR, RHO, DIO1, ADH4, PTGS1, MYO1G, TSHZ1, ASGR2, SPHK1, NPIPA8, DLX4, TAL2, RFPL2, SPRR1B, HSBP1L1, SFTPD, BSX, C3orf22, TMEM217, UBA7, SMIM5, HMX3, OR9H1, RNF227,
RTL5, GGTA1, STYXL2, CCER2, FMO2, PKD2L1, CEACAM5, ABCC11, SMPX, TEKTIP1, CFAP157, SPMAP2L, SAXO5, THSD8, ZNF606-AS1, NOTCH2NLB, H3C13, FYB2, PEAK3, CHCT1, CFAP68, WNT16, SPATA22, MIP, MYH13,
OVOL3, HAPLN2, CYP3A4, MSX1, GOLGA6L4, FOSL2, SCPPPQ1, VIT, SH3TC1, C1QL3, OSTN, MLANA, SYT15, FAM107A, SMCP, GDF9, PGLYRP1, CNTFR, INSRR, C1QTNF9, PCDHB12, MPP4, GBA3, CYS1, SHISA8,
BCO1, COMP, PCDH12, RGCC, EGR3, KLK6, PSKH2, PEBP4, APOC4, FBXO39, CNTF, EDN3, FHL1, CXCR5, CTAGE9, WFDC6, F2RL2, RIPPLY2, ARL13A, NT5DC4, NKX6-1, TSPAN19, SERPINB4, SERPINB3, LAMB4,
TEX29, TMEM255A, BHLHA15, LGALS14, MOS, FAT2, AGAP2, DLX3, PRH2, NT5C1B, CTSS, DAPL1, SLC38A3, LHX5, C18orf63, P2RX7, SDSL, TGM4, PDCD1, ZNF829, SUN3, NNMT, GRAP2, NUTM2D, TRPM8,
LAMP3, RNF224, ANXA1, C17orf78, PARD3B, SLC22A7, OR56B1, BTBD16, ASCL1, FAM199X, BOLL, OR14A2, DLGAP1, ABCA12, MICALL2, EFCAB11, HS3ST5, ATP8A2, NQO2, GRB10, UQCC2, MRPL49, GNAT2, TRIT1, WDR1,
SNX21, PBX3, BICD1, ING1, ARID3B, SCARA3, GET3, DAGLA, FLRT3, UBE2C, CFLAR, VSTM2A, PTK7, MYO7A, RGS2, LYRM2, PI4KB, ROBO2, CAP2, ERI1, IMPA1, TM9SF2, ZSCAN18, CTDP1, ZNF207,
KLF7, SEC23A, IGFBP4, ENDOD1, CYTH1, TMEM134, CCDC172, PCSK5, FOXK2, VAMP1, GLIPR2, ZNF804B, TNNI3K, BHMT, GPRASP1, FKBP1B, RSPO2, PPP1R3B, SENP1, PRKCQ, PHF21B, NRG3, GNA14, AASS, PIK3R5,
ATP11A, SMIM15

Decreased expression (105):
- DYNLT3 (dynein light chain Tctex-type 3)
- PMFBP1 (polyamine modulated factor 1 binding protein 1)
- PSMC6 (proteasome 26S subunit, ATPase 6)
- PRR36 (proline rich 36)
- PITPNM3 (PITPNM family member 3)
- MAT1A (methionine adenosyltransferase 1A)
- TPP1 (tripeptidyl peptidase 1)
- CLDN1 (claudin 1)
- DDX19A (DEAD-box helicase 19A)
- PDE1C (phosphodiesterase 1C)
- ANKRD37 (ankyrin repeat domain 37)
- PPM1D (protein phosphatase, Mg2+/Mn2+ dependent 1D)
- SPC24 (SPC24 component of NDC80 kinetochore complex)
- POLE4 (DNA polymerase epsilon 4, accessory subunit)
- TMC8 (transmembrane channel like 8)
- EIF3CL (eukaryotic translation initiation factor 3 subunit C like)
- CATSPERQ (catsper channel auxiliary subunit theta)
- FAM181B (family with sequence similarity 181 member B)
- PADI3 (peptidyl arginine deiminase 3)
- ZPLD1 (zona pellucida like domain containing 1)
- IRX5 (iroquois homeobox 5)
- ZNF804A (zinc finger protein 804A)
- ACADL (acyl-CoA dehydrogenase long chain)
- B3GNT4 (UDP-GlcNAc:betaGal beta-1,3-N-acetylglucosaminyltransferase 4)
- BHLHE40 (basic helix-loop-helix family member e40)
- LY6L (lymphocyte antigen 6 family member L)
- PSPN (persephin)
- PLN (phospholamban)
- NHLH1 (nescient helix-loop-helix 1)
- PABPC1L2B (poly(A) binding protein cytoplasmic 1 like 2B)
- GHRHR (growth hormone releasing hormone receptor)
- LEF1 (lymphoid enhancer binding factor 1)
- DNAJC5G (DnaJ heat shock protein family (Hsp40) member C5 gamma)
- SPINK1 (serine peptidase inhibitor Kazal type 1)
- SERPINE1 (serpin family E member 1)
- IQCC (IQ motif containing C)
- BMP8B (bone morphogenetic protein 8b)
- SYTL3 (synaptotagmin like 3)
- ARHGAP20 (Rho GTPase activating protein 20)
- PRPH2 (peripherin 2)
- S100A16 (S100 calcium binding protein A16)
- HSPA1L (heat shock protein family A (Hsp70) member 1 like)
- HSD17B1 (hydroxysteroid 17-beta dehydrogenase 1)
- PCDHA13 (protocadherin alpha 13)
- KLK14 (kallikrein related peptidase 14)
- COL17A1 (collagen type XVII alpha 1 chain)
- GDPD4 (glycerophosphodiester phosphodiesterase domain containing 4)
- ENTPD3 (ectonucleoside triphosphate diphosphohydrolase 3)
- DAW1 (dynein assembly factor with WD repeats 1)
- NACA2 (nascent polypeptide associated complex subunit alpha 2)
- LYPD1 (LY6/PLAUR domain containing 1)
- PFN4 (profilin family member 4)
- SLC25A34 (solute carrier family 25 member 34)
- PLA2G2C (phospholipase A2 group IIC)
- TRIM58 (tripartite motif containing 58)
- SPN (sialophorin)
- CNGA4 (cyclic nucleotide gated channel subunit alpha 4)
- CFAP90 (cilia and flagella associated protein 90)
- COL6A3 (collagen type VI alpha 3 chain)
- GNS (glucosamine (N-acetyl)-6-sulfatase)
- TMEM129 (transmembrane protein 129, E3 ubiquitin ligase)
- PRSS35 (serine protease 35)
- SMPDL3B (sphingomyelin phosphodiesterase acid like 3B)
- RNF212B (ring finger protein 212B)
- ANKRA2 (ankyrin repeat family A member 2)
- APBB1 (amyloid beta precursor protein binding family B member 1)
- IPO9 (importin 9)
- FASTKD3 (FASTK mitochondrial RNA regulator 3)
- DRC10 (dynein regulatory complex subunit 10)
- VSNL1 (visinin like 1)
- SREBF1 (sterol regulatory element binding transcription factor 1)
- USP3 (ubiquitin specific peptidase 3)
- HEBP1 (heme binding protein 1)
- MELK (maternal embryonic leucine zipper kinase)
- TRIP10 (thyroid hormone receptor interactor 10)
- CTSA (cathepsin A)
- LYSET (lysosomal enzyme trafficking factor)
- GCLC (glutamate-cysteine ligase catalytic subunit)
- BLOC1S6 (biogenesis of lysosomal organelles complex 1 subunit 6)
- HNRNPA0 (heterogeneous nuclear ribonucleoprotein A0)
- NME9 (NME/NM23 family member 9)
- POLR2A (RNA polymerase II subunit A)
- RAD54L2 (RAD54 like 2)
- RGS7BP (regulator of G protein signaling 7 binding protein)
- VWA8 (von Willebrand factor A domain containing 8)
- SERPINF2 (serpin family F member 2)
- IFT74 (intraflagellar transport 74)
- ALS2 (alsin Rho guanine nucleotide exchange factor ALS2)
- VPS13B (vacuolar protein sorting 13 homolog B)
- BANK1 (B cell scaffold protein with ankyrin repeats 1)
- ZNF287 (zinc finger protein 287)
- SHANK2 (SH3 and multiple ankyrin repeat domains 2)
- HSPB8 (heat shock protein family B (small) member 8)
- DKKL1 (dickkopf like acrosomal protein 1)
- ABHD8 (abhydrolase domain containing 8)
- SIMC1 (SUMO interacting motifs containing 1)
- MRPL9 (mitochondrial ribosomal protein L9)
- SPEF2 (sperm flagellar and cilia associated 2)
- MLKL (mixed lineage kinase domain like pseudokinase)
- PLSCR3 (phospholipid scramblase 3)
- SACK1D (scaffolding CK1 anchoring protein D)
- GLS2 (glutaminase 2)
- SLC1A6 (solute carrier family 1 member 6)
- DCUN1D3 (defective in cullin neddylation 1 domain containing 3)
- SDHD (succinate dehydrogenase complex subunit D)
